Organism: Homo sapiens
Source: Harmonizome dataset NIBR DRUG-seq U2OS MoA Box Gene Expression Profiles
Set type: drug perturbation
Association: gene-drug perturbation associations by differential expression of gene following drug perturbation
Measurement: gene expression by RNA-seq

Increased expression (7):
SEMA4A, THOC6, RPS12, MYL2, NAIP, NDUFAF8, FAU

Decreased expression (17):
- PPP1CA (protein phosphatase 1 catalytic subunit alpha)
- CYB561D2 (cytochrome b561 family member D2)
- CSTB (cystatin B)
- GOLM1 (golgi membrane protein 1)
- RFNG (RFNG O-fucosylpeptide 3-beta-N-acetylglucosaminyltransferase)
- SUGP2 (SURP and G-patch domain containing 2)
- MED24 (mediator complex subunit 24)
- PPIL1 (peptidylprolyl isomerase like 1)
- EIF2AK4 (eukaryotic translation initiation factor 2 alpha kinase 4)
- PLCB3 (phospholipase C beta 3)
- CLU (clusterin)
- FLOT1 (flotillin 1)
- UBL4A (ubiquitin like 4A)
- ACAA2 (acetyl-CoA acyltransferase 2)
- SART1 (spliceosome associated factor 1, recruiter of U4/U6.U5 tri-snRNP)
- TGFB1 (transforming growth factor beta 1)
- MMADHC (metabolism of cobalamin associated D)

Gene list: AB-95-LH34_0.01uM
Dose=0.01uM, Benzamide, N-[3-[6-amino-5-[[1-(1-oxo-2-propen-1-yl)-3-azetidinyl]oxy]-4-pyrimidinyl]-5-fluoro-2-methylphenyl]-4-cyclopropyl-2-fluoro-, irreversible, covalent inhibitor of BTK;Btk tyrosine kinase inhibitor targeting BTK (Novartis, 118107484)
Link: https://pubchem.ncbi.nlm.nih.gov/compound/118107484
